# FGL2

Organism: Homo sapiens
Source: Harmonizome dataset LINCS L1000 CMAP CRISPR Knockout Consensus Signatures
Set type: gene perturbation
Association: gene-gene associations by differential expression of gene A following perturbation of gene B
Measurement: gene expression by L1000 assay

fibrinogen like 2 (NCBI Entrez Gene Database, 10875)

Increased expression (249):
RPS4Y1, CRIP1, AGR2, HPGD, ALCAM, CTSH, TOX3, KDM5D, CEACAM5, SFTPC, CEACAM6, SCNN1A, SFTPA2, SLC39A8, TGM2, CYP2B6, C4BPA, DPYSL2, ANOS1, MLPH, EIF1AY, CYP4B1, EZR, SATB2, APLP2,
CHKB, SFTPD, SPON1, ZNF185, CD200, TFF3, SFTPB, ZW10, EXPH5, PCP4, ENPP2, GSTA4, MAFB, SRD5A1, CD9, NNMT, GPRC5A, HMGB3, KRT19, RAPSN, BANK1, TYRP1, PUF60, FBP1, SELENBP1,
MUC5B, DSTN, CYB5A, ENO2, LY86, HSD17B6, EMX2, SLC25A46, NAT1, QPCT, MS4A1, LMO3, CELSR1, MMP12, DAAM1, ACP5, PCTP, IRF8, ALDH3A2, ATP8A1, DPYSL3, SLC15A2, ARID4B, ELF3, DPY19L1,
MALL, DDX3Y, SORD, NDNF, CAPG, ACACA, AXL, LCK, ALDH5A1, TCTA, EPHB2, MAGEA3, EAF2, TYR, C11orf71, CCL19, JCHAIN, MID1, RAB25, CMAHP, SERPINA1, SLCO1B3, EMP2, PPP3CA, ST6GALNAC5,
ATP6V1B2, SPINK5, HS2ST1, CXCL13, PNMA1, CYP2A6, SERINC5, HOPX, TMPRSS2, MS4A6A, AMACR, SLC34A2, PER2, CRYM, FLRT3, HS3ST1, TMEM14A, AEBP1, PRKCB, DMXL1, CST6, MAP4K4, LPCAT1, GALNT12, LY75,
MX2, KCNS3, NOTCH2, RTN1, SIDT2, ABCA3, PMP22, AKAP7, DNAJC12, PMEL, SPR, KRT7, NPY1R, DNASE1L3, MSLN, CSTA, AHR, ESR1, KCTD12, CYP27B1, NEDD9, TNS3, MICAL2, BZW2, CCNB1,
PRUNE2, SPOCK1, MCOLN1, IMPA2, RRS1, CRIP2, IL18, ROR1, ZEB2, PLEKHF2, NAAA, KRT1, TFEC, ADCY7, AHNAK2, DHCR24, SPOP, RUBCNL, SC5D, RBM7, CADM1, CCNA2, SKAP2, ID4, MARCHF1,
CIAPIN1, STEAP1, BCHE, IGSF6, RPH3AL, UGT2B17, TRIB2, HNMT, CXADR, CES1, ZNF217, SPINT2, LMNB1, TASP1, ENO1, GRIA2, MAP7, TSPAN6, TSPAN13, HSD11B1, RARRES2, ALDH1A2, POU2AF1, PALLD, MRS2,
TCF7, CLEC4A, KIF20A, CHORDC1, CDH11, MREG, TSPYL4, MAD1L1, ZBTB10, AQP3, FGFR1, TRAF5, CD1C, ENPP4, CCL21, FZD5, AASDHPPT, ACSL5, NEBL, ANXA2P2, GM2A, PPP2R1B, MRTFB, TGFBI, COL11A1,
CYP39A1, TIMM8B, TSC22D1, RHOB, SCGB1A1, CDH1, ESRP1, SGPL1, PHTF2, MTCL1, S100A10, ALDH7A1, LAMP5, COPS7A, SLC44A4, PSMF1, NAT2, LEFTY1, PPP4R3A, RAB11FIP2, SESN1, GMFB, SHROOM2, COXFA4

Decreased expression (249):
XIC, LTF, RTN2, IFRD2, SFRP1, KRT14, GOLGA8A, KRT23, PEG3, DLK1, ADD3, LRRC17, STOM, ARID4A, ELANE, STC2, ZIC1, TRIB3, STK10, OXA1L, PILRB, CXCL8, CA2, SOD2, NID2,
CSGALNACT1, ALDH1A1, GSTM3, AREG, XPNPEP1, SPRY1, NES, GABRP, PDCD4, SERPINA3, CRABP1, TGFB1, KRT5, S100P, FST, F3, VTCN1, ASNS, AZGP1, MT1E, KCNJ16, IL32, CLC, ASS1, TXNIP,
SYNM, MECOM, DYNLT1, VNN1, MYBPC1, KRT17, GPRC5B, EEF1A2, LRRN3, AKR1B10, MGAM, IFRD1, PRDX2, ADM, ELOVL2, DEFA4, ANGPT2, AZU1, IFITM3, TNFAIP6, PRTN3, PPBP, MS4A3, JMJD6, FXR1,
IFITM2, PEG10, PRG2, MT1F, FIS1, CTSG, PARP12, PADI2, LINC00623, EGR1, TIMM22, KLK5, RGCC, IFITM1, CEACAM8, MYL4, BST2, APOB, IL17RB, SLC2A5, CAB39, PDE4B, LUM, THBS4, JUNB,
G0S2, PYGM, GYG1, TNNI1, TNNT1, ALB, RBM34, KLHL41, BSG, NIBAN1, ARFIP2, MPO, TIMM9, COCH, RYR1, SMPX, FABP4, MYL11, MT1G, SLC39A14, IARS1, MT1X, BPI, RELB, FXYD5,
CHAC1, ANXA3, NINJ1, RASSF2, EHHADH, POLR2I, TCN1, NOSIP, TRAF3IP2, GYPC, ATP1A2, CXCL1, COL15A1, ZEB1, H1-10, CAMP, PDLIM4, EDN3, UGDH, CREB3L2, ABCG2, AKAP17A, MYOM1, OGN, RPS14P3,
GNA11, TUBB2B, DNAJC2, MT1HL1, BSPRY, GBP2, RNF167, GOLGA8H, ORM1, AK1, PTN, ABAT, MDK, ROBO1, MINK1, AMPD3, ASAP2, HOMER3, HSPA1A, PGF, FHL1, PLIN2, GADD45A, CD34, ADAMTS5,
DDIT4, ACD, MYBPC2, CRYAB, SRM, RPL26, NOL3, WIPI1, CBX4, PLOD1, CX3CL1, PRR4, SLC27A6, PHF11, MXI1, YPEL5, HBEGF, CKM, MMP8, TNNI2, RSL1D1, RRAGD, LARP6, MKNK2, FOXC1,
CAPN15, KIF14, ATP2A1, MXRA7, TFF2, PSTPIP2, RGS5, SPRY4, EREG, OASL, MUC5AC, NOL8, PRPF4, JAK1, ETHE1, SNCA, PRMT1, CSDE1, ARG2, DCX, SERPINB7, MYOZ2, PMPCB, E2F2, TMEM45A,
ZNF91, HADHB, REEP1, ANXA1, SLC16A1, PLVAP, C3AR1, SLC16A2, OPHN1, PLTP, TM4SF4, DNAJB9, CALR, CDA, KDELR1, EIF3G, ATP6V1G1, MAP3K7CL, RPL36, MAP2K2, ALDOB, NMRK1, MYL1, DGKD

Link: https://ncbi.nlm.nih.gov/gene/10875
